Organism: Homo sapiens
Source: Enrichr library LINCS L1000 Chem Pert
Set type: genes differentially expressed after treatment with a drug or compound
Resource: https://clue.io/

Up-regulated or higher (148):
ITM2A, CREG1, PRKAR2B, GSTA4, DUSP5, G6PD, SPTSSA, CREM, CDKN1C, ZFP36, TENT5A, MMP1, SLC35A3, HSPA1A, H2BC5, BAMBI, NPTX2, SPINT2, H4C8, GMCL1, MYO1B, RPS6KA1, TYROBP, DHCR24, ETV1,
HEBP1, HEY1, HERC5, DNAJC12, OLFM1, SLC46A3, JUNB, PLS1, CA2, TPD52, CSTA, H1-2, PIP4K2C, ENPP1, REEP1, WDTC1, ALDH2, ATF3, MAN1A1, PTP4A1, SCGB2A2, FUCA1, HPCAL1, TUBB2B, SQSTM1,
AAMDC, ADRB2, TPD52L1, UNC13B, AKR1B10, RET, SERPINB9, RNFT2, RAP1GAP, TIPARP, TOMM70, TPP1, FYN, ATP1A1, TFRC, JAG1, CGA, MAN2B1, CLPTM1, SEPHS2, GLRX, FBXO2, PRKCZ, RUNX3, EDNRB,
H2AC6, GM2A, NQO2, OPN3, FKBP1B, LGMN, AKR1C2, DNAJB1, THBD, GDF15, COBL, TIAM1, GULP1, CTR9, NR4A2, ALDOA, TRIM36, LIPA, ASMTL, NEBL, CITED2, RBM47, VAMP8, STAT1, KIAA0040,
TXNRD1, GPD1L, STX1A, SELENOP, CPD, IMPA2, SCPEP1, POP5, ABCG2, DNAJC6, VWA5A, SKAP2, POLG2, TSPAN13, EPHX1, BLVRB, AVPI1, CDH1, SLC19A2, EZR, AKR1C1, RAB11FIP1, CCND3, IFI30, NHERF1,
RBKS, ZNF331, PLA2G15, RETREG1, ISG15, H2BC12L, GSTA1, KYNU, ATP6V1A, CDKN1A, ETV5, AKR1C3, SULT1C2, ALDOC, H2BC12, JUND, SERPINB1, NEU1, LTA4H, JARID2, MAGEB2, CPT1A, TUBB4A

Down-regulated or lower (158):
ACTN1, AK4, ALDH1A3, ANP32B, ANXA1, BASP1, BIN1, CAVIN1, CBR3, CCNA2, CCNB2, CD44, CD58, CDK2AP1, CELF2, CHN1, COL18A1, COL1A1, COL1A2, COL4A5, COL5A1, COL5A2, COL6A1, COL6A2, CRIM1,
CRISP3, CXCL14, DEK, DES, DKK3, DLC1, DPT, DPYSL2, DPYSL3, ECPAS, EDN1, EFEMP2, EFS, EMP3, EMX2, ESR1, FBN1, FHL1, FHL2, FKBP11, FNDC3B, FOSL1, FOXM1, FSTL1, FZD10,
FZD7, GBE1, GRB10, GREM1, HMGB1, HMGB2, HOPX, HOXB2, IFI16, IFITM3, IGF1, IGHD, IL7R, ITGB5, KLK10, KLK11, LDB3, LMNB1, LOC100505650, LOX, LOXL1, LOXL2, LRIG1, MAFF, MARCKS,
MATN2, MBNL1, MDK, MEIS1, MEIS2, MFAP5, MICAL2, MICALL1, MLLT11, MRPL15, MSLN, MUC16, MYBPC1, NBN, NFKBIA, NIBAN1, NNT, NPEPL1, NSD2, NSMAF, NT5E, NUP62, NUSAP1, NXN, OXTR,
PAX8, PDGFC, PDZRN3, PEA15, PLBD1, PLK1, PLOD2, PLTP, PRNP, PRSS23, PSMB8, PTGIS, PTX3, RAD23B, RCN1, RFTN1, RGS5, RIPK2, S100A2, SCUBE2, SDC2, SEMA3C, SERPINH1, SFRP1, SLC35F2,
SMNDC1, SORBS3, SPARC, SPOCK1, STAT6, TACSTD2, TCEAL1, TCEAL4, TCEAL9, TCF4, TGFB1I1, THBS1, TLCD3A, TMPRSS4, TNFAIP2, TNS3, TP53, TPM1, TRAF1, TRAF5, TTN, TUBB6, TYMS, UBE2C, UBE2J1,
VCAN, VDAC1, XBP1, XIST, YWHAE, ZEB1, ZFP36L1, ZWINT

Gene list: LJP007 HA1E 24H-vorinostat-10
